# CPC008 A375 6H-ncgc00241732-01-10.0

Organism: Homo sapiens
Source: Enrichr library LINCS L1000 Chem Pert
Set type: genes differentially expressed after treatment with a drug or compound
Resource: https://clue.io/

Up-regulated or higher (45):
ABCE1 ACSL5 AKAP13 ALDH4A1 ANK2 ANXA2P2 AOX1 APOE BCL6 BTNL2 CDC42EP1 CENPQ CPNE6 CRX CRYGB DUSP7 GABBR2 GABRG2 HSPA13 HSPH1 IGHM IL27RA KAT7 KHDRBS3 LMX1B
MELK OR7C1 PLEKHH3 POLR1HASP PPP2R5D PRY RASGRP2 RETREG2 TCF20 XK ZNF586 ZNF629 ZNF839 ZNF84 ZNF93 ZNHIT1 ZNRF4 ZP2 ZPBP ZRSR2

Down-regulated or lower (31):
ALMS1, ALX3, APBA2, ASPH, BMP1, C3, CDK5RAP3, CDYL, COX7C, DAXX, DIAPH2-AS1, DLD, E4F1, EIF4EBP1, ERLIN1, GPC1, HSD17B12, ICMT, MAN2B1, MBNL1, MLNR, NRXN2, QTGAL, RAB11FIP2, RFC2,
RRP8, SLC19A4P, TGFBR2, UBE2J1, UBE3C, ZNF79
